Set: Cysteamine (hydrochloride)_HCT15
Species: Homo sapiens
Database: Harmonizome dataset Tahoe Therapeutics Tahoe 100M Perturbation Atlas
Description: Cysteamine (hydrochloride) perturbation in HCT15 cell line (Tahoe Therapeutics)
Set type: drug perturbation
Association: gene-drug perturbation associations by differential expression of gene following drug perturbation
Measurement: gene expression by RNA-seq

Increased expression (100):
NDRG1, P4HB, ENO1, MYH9, P4HA1, TXNIP, ERO1A, ZNF638, H1-0, N4BP2L2, RBPJ, MKI67, ITGA3, TOP2A, RRM2, SDC4, HLA-A, HSPA8, TMF1, GBE1, SRRM1, BNIP3L, RPL3, SRRM2, MACF1,
SCD, WSB1, SLC25A37, PABPC1, SEPTIN9, SLC2A3, PFKFB3, ZCCHC7, AGAP1, TPT1, ENO2, EEF2, FLNB, ESYT2, DDX17, FLNA, PARD3, KRT19, RNF213, TPM3, DSPP, NUCKS1, MIDN, MT2A, LENG8,
MCL1, PCM1, ITGA2, PFKFB4, WASF2, HLA-B, PPP1R13L, UACA, PFKP, SETD5, SYNE2, PLEC, GANAB, SERPINB1, SFTPA2, PTK2, ANKRD11, SNX9, KTN1, PCBP2, PTBP3, FAM117B, ASPM, EPN2, LUC7L3,
LPP, DOCK6, ASPH, BRD4, CD9, HOOK2, AFF1, CTBP2, APP, EIF4G1, LAMA5, PRRC2C, HIVEP2, UBE2E2, SUPT6H, NCOR2, TMCC1, RNF24, VEZT, FNIP1, PTPRF, ITPR3, TMEM14B, DIAPH3, RPL28

Decreased expression (100):
HSPA5 HSP90B1 TXNRD1 TMSB10 VCL RPL35A HSPD1 GAPDH RPLP1 RPL4 FHIT RPS24 GPHN INTS6 RPL34 APBB2 ASNS CANX RPL31 UGDH HNRNPA2B1 HDLBP RPL23 IARS1 NPM1
SERINC5 CLTC CALM2 RPS5 ERRFI1 TENM3 CCND1 MARCHF6 SLC7A11 GFPT1 RPL5 EIF4G3 TKT RPLP0 EIF2AK1 PRKDC SON HMGB1 NPR2 DCBLD2 RACK1 GMDS HNRNPH1 HSP90AB1 RBM39
RRBP1 CCT8 CALM1 LOC102724023 LDHA SRP72 TAX1BP1 RPL6 FRAS1 PJA2 SEC31A PNRC1 SPDYA SCFD1 ATP2A2 PDIA3 LARP4B FTL NFIA TARS1 TFRC LRRC23 MORF4L2 RPS27A RPL7
TJP1 SEC24D OLA1 RPL26 SLC38A1 CCT4 ZSWIM6 GORASP2 COPB2 SSR1 RPL19 HNRNPK FAAH2 MBNL2 ARIH1 TAF15 DDX1 ARF1 NIPBL IDI1 SMCHD1 UBR3 RPS8 CDK12 CCDC138
